Organism: Homo sapiens
Source: Enrichr library Sciplex Drug Perturbation Signatures 2025
Set type: genes differentially expressed after treatment with a drug or compound
Resource: https://jaspar.elixir.no/

Up-regulated or higher (498):
AAK1, ABCC3, ABHD12, ABHD3, ABL2, ABLIM1, ABTB2, ACTG1, ACTN1, ADAM15, ADCY5, ADGRG6, ADGRV1, ADNP, AEBP2, AFAP1, AHCYL1, AHDC1, AKAP9, ANAPC5, ANXA11, AP2S1, AP3D1, AQR, ARB2A,
ARFGEF3, ARHGAP11B, ARID5B, ARIH1, ARL15, ARL6IP1, ASAP1, ASAP2, ASTN2, ATP11A, ATP1B1, ATP2C2, ATP5MC2, ATP6V1A, ATP8B2, ATP9A, AURKA, AUTS2, B2M, BABAM2, BBS9, BCAS1, BCAS3, BCAS4, BCL2L1,
BCLAF3, BMERB1, BMPR1A, BMPR2, BRAT1, BRD3, BRD4, BSG, BUB3, CA12, CACNA1D, CACNG4, CACUL1, CALM2, CALML5, CAMK1D, CAMKMT, CAMLG, CAPN8, CAPNS1, CAPZB, CARMIL1, CASK, CCDC6, CCNY,
CCSER1, CD24, CD81, CDC42, CDK12, CDK14, CDK8, CENPE, CENPF, CEP135, CEP350, CFAP161, CGN, CHD4, CLDN3, CLSTN1, CMIP, CMSS1, CNIH4, CNNM2, CNOT6L, COG7, COL18A1, COL4A6, COMMD1,
CPT1A, CRIM1, CSDE1, CSE1L, CTNND2, CTSB, CUX1, CYRIB, DAAM1, DAND5, DBF4, DCAF16, DDB2, DDX23, DENND4A, DEPDC1B, DGAT1, DGKD, DLGAP5, DMXL2, DOK7, DSPP, DSTN, DSTYK, DTNA,
DTNB, ECE1, EEF1A2, EEIG2, EFCAB14, EHMT1, EIF3E, ELF3, EPB41L1, EPB41L5, ERC1, ERC2, ERMP1, ERP44, ESRP1, ESYT2, EXTL3, FAM222B, FBXL17, FBXW11, FLNA, FOXK1, FOXN3, FOXO1, FOXP1,
FRAS1, FRMD3, GALNT1, GALNT10, GALNTL6, GAN, GAPDH, GATAD1, GINM1, GIPC1, GLG1, GMCL1, GMDS, GNA14, GNAI2, GPC6, GPHN, GPR107, GRB2, GSE1, GSPT1, HACD2, HACD3, HDGF, HDLBP,
HEATR6, HECTD1, HERPUD2, HILPDA, HIPK2, HIVEP3, HLA-E, HMCN1, HMMR, HNRNPU, HUWE1, IER3, IER5L, IGFBP5, IMMP2L, INO80D, INPP4A, INTS6L, IQANK1, ISY1-RAB43, ITGA2, ITGB5, ITGB6, ITPR1, JAK1,
JPT1, KCNJ3, KDELR1, KIAA1191, KIF11, KIF16B, KIF1B, KIF2A, KIF4A, KLHL24, KMT2C, KNL1, KPNA2, KPNA6, KRT13, KRT18, KRT8, KYAT1, KYNU, LAMP2, LAPTM4A, LAPTM4B, LDLRAD4, LGALS3, LGALS3BP,
LMNA, LPP, LRBA, LRMDA, LRP1B, LRPAP1, LRRFIP1, LSG1, LTBP1, MAML3, MAP3K2, MAX, MBTPS1, MCC, MDM2, MED12, MGLL, MKI67, MPP2, MPP7, MRTFA, MTDH, MTM1, MTSS1, MYADM,
MYH9, MYO1B, MYOF, N4BP3, NAV1, NCAPD2, NCEH1, NCOA3, NCOR2, NDE1, NEBL, NEDD9, NIPBL, NKTR, NONO, NPEPPS, NPM1, NR2F2, NR3C1, NT5C2, NTN1, NUP107, NUP214, OGA, OSBPL8,
PABPC1, PAPSS1, PAPSS2, PARD3B, PAWR, PBX1, PCDH7, PCSK6, PCYOX1, PDE8A, PDPR, PDXK, PFDN4, PFKFB3, PGCKA1, PGPEP1, PHACTR2, PHF14, PHF21A, PI4KB, PIGU, PIK3C2A, PIK3C2B, PIK3R1, PIP5K1A,
PLEKHA5, PLEKHF2, PLIN3, PMEPA1, PNKD, POTEF, PPFIA1, PPFIBP1, PPL, PPM1G, PPP1R13B, PPP4R3A, PRELID2, PRKAA1, PRKAR2A, PRKCA, PRKCI, PRKCSH, PRKRIP1, PRR11, PRRC2C, PRSS8, PSMB7, PSMD2, PTK2,
PTMA, PTMS, PTPN13, PTPRA, PTPRF, PTPRK, PTPRN2, PXDN, PYGL, QKI, R3HCC1L, R3HDM1, RAB1A, RAB21, RAB7A, RARS1, RBM26, RBM47, RBMS1, RBPMS, REPS1, RERE, REV3L, RFC3, RGS17,
RNF130, RNF150, RNF19A, RNFT1, ROBO1, ROCK1, ROCK2, RPL12, RPL39, RPN2, RPRD2, RPS6KB1, RSRC1, RTN3, SAMD12, SASH1, SBNO1, SDK1, SEC61A1, SEMA3C, SENP5, SEPTIN11, SEPTIN6, SERINC5, SERPINA3,
SET, SFMBT2, SFTPA2, SFXN1, SGSM2, SH3BGRL, SH3BP5, SHANK2, SHROOM2, SHTN1, SIRT2, SKIC3, SLC12A2, SLC22A23, SLC25A26, SLC38A1, SLC39A10, SLC4A7, SLC9A1, SLC9A2, SLCO3A1, SLTM, SMAD5, SMARCA4, SMYD3,
SNX29, SOX4, SPAG9, SPPL3, SPTBN1, SRPK1, SRPK2, STARD13, STK10, STK39, STRN3, STX16, SUCO, SULF2, SURF4, SYDE2, SYNJ2BP, TACSTD2, TASP1, TBC1D22A, TBCD, TCF7L2, TENM3, TGFB1, TGFB2,
THOC2, THRB, TIGAR, TJP2, TLE1, TM7SF3, TM9SF3, TMBIM6, TMEM131, TMEM65, TMSB10, TMTC2, TNIP1, TNRC6B, TNS3, TOM1L2, TOP2A, TOP2B, TPD52, TPM4, TPR, TPX2, TRIM24, TRPM7, TSC22D2,
TSPAN12, TTF1, TUBB, TULP4, UBAP2, UBE2E2, UBE2H, UBE3C, UBE4A, UBL3, UBR5, UBTF, UNC13B, UPF3B, USP12, USP48, UST, VAV3, VCP, VDAC1, VHL, VPS13B, VTI1A, WASF2, WDR20,
WIPI1, WSB1, WWC1, WWOX, WWP1, XPC, XYLT1, YARS1, YBX3, YIPF4, YLPM1, YWHAB, ZC3HAV1, ZCCHC8, ZFC3H1, ZFHX3, ZFP36L1, ZFP36L2, ZHX3, ZMYND8, ZNF106, ZNF217, ZXDC

Down-regulated or lower (498):
HM13 CBX5 COP1 IFI27 PATJ LLGL2 EIF3A INVS SETDB1 MARCHF6 ST6GALNAC2 ZMYM2 ABHD2 HSPA9 POLR1A SPTSSB ATP5MJ RASSF8 MRTFB NOS1AP FUT8 NDUFV3 GNB1 SYNE2 CST3
RPS24 ZNF785 MAPKAP1 STC2 RPS2 MUSK SLC29A2 WDR33 MACF1 G6PC3 FANCA MYL6 ENSA FLNB TET2 DLG5 LARP1B LDLR PPIB TNRC18 RPS3 BPTF MARK2 AKAP10 CYP1B1
LMAN2 RAB3GAP2 GTF2I EIF4G1 RPL35A SLC7A2 RAB31 VKORC1L1 ERBB3 PRSS23 BICD1 SSH3 TBCA PSMC5 FAM3A ATXN7L1 ADAMTS19 GABPB1 XBP1 RPL19 PSD3 PRPF6 PCBP2 CDIPT GFRA1
EMP2 DNAJC5 DCAF7 DNAJC22 SLC25A2 HNRNPA1 MAP4 MTHFD1L TAPBP RHOBTB3 UBE2Z LTO1 RBM3 ZNF429 POGZ NECTIN2 WDR45 THOC7 CTSD MYBL1 BRCA1 RPL36A DHRS7B RPLP1 FREM2
THADA SLC39A6 TPD52L1 USP34 GALK1 MAP3K20 GSTCD OST4 TMEM223 NBEAL1 PLOD2 SERPINA2 ARHGDIA DNMBP MALRD1 CELSR1 CYBA ELP2 ZKSCAN1 DCTN4 YWHAE PHYKPL TMEM150C RPL23 TNPO1
DIP2B PPCDC IFI6 RPL15 GREB1 FOXO3 TUBD1 SGCG TMCC1 CRABP2 CAMSAP2 MED13 PICALM FAF1 SEPTIN9 RACK1 SRSF2 ST7L RPL30 ERBB4 MIS18BP1 CDKAL1 TM7SF2 ORMDL2 CADPS2
ASPM MBD5 SUPT4H1 RARA HOOK2 FZR1 RPL27A SCUBE2 GULP1 PITPNC1 SUMF1 SIK2 PCED1B HDHD3 AK1 ZHX2 PLXDC2 P4HB CLTC ARHGAP32 MED27 DIS3L2 SYTL2 ATRX STYXL1
DHDDS NHP2 LRP10 MOGS LONP2 GMEB1 RPS8 TSPAN31 NF1 RUFY1 SKA2 MYO1E EVL HSPD1 GPRC5A MAP4K3 AREG ZFAND3 STXBP5 HOMER2 SNX6 WWC3 RPL13A CENPP PAN3
TMEM164 TRAPPC9 LGALS12 CSTPP1 ATG7 ESR1 AHI1 DNASE1L1 SEC11A NSD1 RAD9A SPG11 CCND1 NCOA1 PRPF3 RAD23A PPP1R21 LETM1 SIPA1L1 THSD4 DHX9 RMND5B RPS21 TOP6BL CD63
SLC7A5 FXYD3 UNK SETD1B SNTB2 PTGES3 RPS25 TRIM37 MED29 LOC112694756 NRCAM UGDH RCOR1 SFXN2 NHSL1 FDPS NOXA1 EEF1D RNF213 AIG1 NHERF1 KHDC4 PREX1 RPL37A ATXN10
UBE2E3 ZSWIM6 KTN1 APPBP2 ZBTB40 INPP4B SREBF2 ZNRF1 XRCC6 FZD9 USP9X DNM1L MACROD1 ARHGAP35 GON4L TPT1 YWHAZ RGS6 INTS6 NIN ZNF627 MAP3K1 MAN2C1 SLC38A2 FANCI
BMP7 XRCC3 SMURF2 NUCKS1 CLDN7 OGDH TMEM141 TFF1 PRRT3 TANC2 PTRH2 MLPH SLC44A1 PIGM CALCR UBE2L3 ABCC5 KAT6A DHTKD1 SLC25A1 USP32 PPP1R10 TUG1 S100A13 SPOP
RPL36 KMT2A DLG1 DCPH1 ZNRF2 CADM1 RERG PLPP3 UHRF2 HSCB SLC19A2 TESK2 RBM15 PARD6B FASN RPS19 TTC3 DHX15 NIPSNAP1 DGKH GNGT1 EXOC4 MBOAT7 SMURF1 AGR2
SRSF4 AKAP13 NMRAL1 ABHD11 SNX17 DSCAM PIEZO1 NAALADL2 NCOR1 SPIDR DDAH1 INO80 MAST4 DHCR7 IGF1R CELF1 HECW2 BRI3BP ADCY9 CAND1 MRPL13 PPDPF PIGN RBL1 TPBG
LUC7L ZNF280D ASH1L EEF2 SRMS BRIP1 RPL7A AHNAK PLEKHA7 GATAD2A RPL23A KDM2A EPB41 ARID1A SCAP PHC3 MREG APBB2 ANKRD50 APRT SLC7A1 COPS6 SLC30A6 SEPHS2 UBE4B
ARSD SF3B3 DPYD TBC1D9B TET3 PSMA7 SETD2 GPD2 CDC42BPA RPL32 UBE2G1 AMZ1 AVL9 EPN2 RPL35 G3BP2 PPA2 GPR137C LARGE1 TMPO POLR2L CCDC170 RPS16 HSPA8 SND1
PRKAG2 SRRM2 PSMB4 ILF3 DOCK1 VMP1 RPLP0 XPO1 SHARPIN JOSD2 PRKDC IQGAP1 XRCC5 NT5DC1 CENPB SQLE TNPO3 N4BP2L2 TMEM179B CXXC5 COX5B KPNB1 UBL4A UBR3 ADCY1
VIRMA RMND1 SMC1A ARL3 SVIL UCP2 ENOSF1 R3HDM2 CCT7 CHD6 MGMT CBL SPINT2 EYA3 GALNT6 MAU2 TECPR2 GYS1 RPL8 CELSR2 DDX17 DENND1A SBF2 GNAQ RABL6
MACROD2 ELOVL6 RBM39 USP25 RAB10 SETD5 TMEM64 DCDC2 RPS12 TMEM120B TPI1 FBXW8 STAT1 ACSL3 ACACA CORO1B SUCLG2 TK1 GSK3B CDC14A FAM120AOS MGP PAFAH1B1 AKAP8L GATA3
CCDC85B MARCHF1 NUP160 SSH2 CD151 TBC1D5 BRWD1 HIF1A MSI2 HLCS ELOF1 MAVS GABPB2 VPS26C MGAT5 LPCAT1 ATAD2 GPD1L RPL31 STX8 SCD SDCCAG8 IDI1

Gene set: MCF7 AMG-900 10UM 24H
